# CPC017 A549 6H-risperidone-10.0

Organism: Homo sapiens
Source: Enrichr library LINCS L1000 Chem Pert
Set type: genes differentially expressed after treatment with a drug or compound
Resource: https://clue.io/

Up-regulated or higher (80):
- SLC26A1 (solute carrier family 26 member 1)
- NOS2 (nitric oxide synthase 2)
- TALDO1 (transaldolase 1)
- IDH3A (isocitrate dehydrogenase (NAD(+)) 3 catalytic subunit alpha)
- FBXO9 (F-box protein 9)
- RADX (RPA1 related single stranded DNA binding protein, X-linked)
- CDC14A (cell division cycle 14A)
- DTX2 (deltex E3 ubiquitin ligase 2)
- GABPB1 (GA binding protein transcription factor subunit beta 1)
- HSPA8 (heat shock protein family A (Hsp70) member 8)
- IFT81 (intraflagellar transport 81)
- UBR7 (ubiquitin protein ligase E3 component n-recognin 7)
- CNOT3 (CCR4-NOT transcription complex subunit 3)
- ATP2A3 (ATPase sarcoplasmic/endoplasmic reticulum Ca2+ transporting 3)
- ZNF329 (zinc finger protein 329)
- PPIA (peptidylprolyl isomerase A)
- IL12A (interleukin 12A)
- TJAP1 (tight junction associated protein 1)
- HUS1 (HUS1 checkpoint clamp component)
- MARS1 (methionyl-tRNA synthetase 1)
- ULK2 (unc-51 like autophagy activating kinase 2)
- P2RY14 (purinergic receptor P2Y14)
- HNRNPA3 (heterogeneous nuclear ribonucleoprotein A3)
- IFI44L (interferon induced protein 44 like)
- OPRM1 (opioid receptor mu 1)
- CNOT8 (CCR4-NOT transcription complex subunit 8)
- RBCK1 (RANBP2-type and C3HC4-type zinc finger containing 1)
- DPT (dermatopontin)
- GPATCH1 (G-patch domain containing 1)
- CPOX (coproporphyrinogen oxidase)
- NRXN2 (neurexin 2)
- PLEKHH3 (pleckstrin homology, MyTH4 and FERM domain containing H3)
- ALOX5AP (arachidonate 5-lipoxygenase activating protein)
- LAMB4 (laminin subunit beta 4)
- ICAM2 (intercellular adhesion molecule 2)
- PCLAF (PCNA clamp associated factor)
- BIN3 (bridging integrator 3)
- PHKA1 (phosphorylase kinase regulatory subunit alpha 1)
- B4GALT4 (beta-1,4-galactosyltransferase 4)
- DECR2 (2,4-dienoyl-CoA reductase 2)
- APOOL (apolipoprotein O like)
- TMT1A (thiol methyltransferase 1A)
- RPS6KB1 (ribosomal protein S6 kinase B1)
- ITPK1 (inositol-tetrakisphosphate 1-kinase)
- MSX1 (msh homeobox 1)
- CCL17 (C-C motif chemokine ligand 17)
- KDM5B (lysine demethylase 5B)
- PYCR3 (pyrroline-5-carboxylate reductase 3)
- INTS9 (integrator complex subunit 9)
- PREPL (prolyl endopeptidase like)
- GMFB (glia maturation factor beta)
- IFT122 (intraflagellar transport 122)
- ITPR1 (inositol 1,4,5-trisphosphate receptor type 1)
- USP15 (ubiquitin specific peptidase 15)
- IDH3B (isocitrate dehydrogenase (NAD(+)) 3 non-catalytic subunit beta)
- ID4 (inhibitor of DNA binding 4)
- IL16 (interleukin 16)
- ID3 (inhibitor of DNA binding 3)
- KATNA1 (katanin catalytic subunit A1)
- ACSL1 (acyl-CoA synthetase long chain family member 1)
- ITGA2 (integrin subunit alpha 2)
- KIF22 (kinesin family member 22)
- KIAA0509
- P2RY2 (purinergic receptor P2Y2)
- CPNE6 (copine 6)
- IL22RA1 (interleukin 22 receptor subunit alpha 1)
- ARL6IP1 (ARL6 interacting reticulophagy regulator 1)
- FOXM1 (forkhead box M1)
- TRAM2 (translocation associated membrane protein 2)
- KLHL20 (kelch like family member 20)
- ITGA2B (integrin subunit alpha 2b)
- TCF12 (transcription factor 12)
- ETS1 (ETS proto-oncogene 1, transcription factor)
- IDS (iduronate 2-sulfatase)
- TANC2 (tetratricopeptide repeat, ankyrin repeat and coiled-coil containing 2)
- PGAM1 (phosphoglycerate mutase 1)
- HUNK (hormonally up-regulated Neu-associated kinase)
- CXCR4 (C-X-C motif chemokine receptor 4)
- PPFIBP2 (PPFIB scaffold protein 2)
- PPP1CA (protein phosphatase 1 catalytic subunit alpha)

Down-regulated or lower (36):
EPHA3, AGL, SLC5A6, ASAP3, ZNF91, FAM135A, DUSP4, DPY19L2P2, ARHGAP25, ZNF862, EHMT1, C6orf62, GOLGB1, CPS1-IT1, AGPAT4, APEH, MYLK, RRN3, AKR1C1, MBNL1, APOBR, ATP2B2, GATA3, ZNF83, ADSL,
CCL5, ASPN, ABHD5, ARTN, H3C11, HADHB, LHCGR, ASMTL-AS1, CENPM, EHD1, DLGAP4
